Gene list: tanespimycin-2678
Species: Homo sapiens
Database: Harmonizome dataset CMAP Signatures of Differentially Expressed Genes for Small Molecules
Set type: small molecule perturbation
Association: gene-small molecule associations by differential expression of gene following small molecule perturbation
Measurement: gene expression by microarray

Increased expression (98):
A1CF, ABHD3, ACP3, AHCYL2, AHSA1, ANGEL2, ANXA1, ARHGAP35, ARIH2, AURKA, BAG3, BLZF1, BST2, CACYBP, CASP1, CCDC186, CCNG2, CCSER2, CD84, CDKN1C, CELA2A, CFAP410, CHORDC1, CNNM4, CRYZ,
CYTH1, DGKG, DHRS9, DNAJA1, DNAJB1, DNAJB4, EMILIN2, FAM13A, FAS, FCGR2A, FCGR2C, FKBP4, FOXO4, FZD3, GABARAPL1, GLYR1, GP1BB, GRIN1, GTF3C3, H2AX, HSP90AA1, HSP90AB1, HSPA4, HSPA4L, HSPA8,
HSPB1, HSPH1, HUS1, IL1R1, IL6ST, KANSL1L, KCTD20, KIAA0513, LHCGR, LILRA2, LIMK2, MAOA, MBNL2, MBOAT7, MCTP2, MLXIPL, MS4A6A, NR4A3, P4HA2, PAPPA2, PAPSS2, PCDHGA8, PDE4B, PDE4DIP, PDLIM5,
PHACTR1, PPID, PRKACB, PTPN11, SCARB2, SERPINH1, SIPA1L1, SLC12A7, SLC15A2, SLC35D2, SNAP23, SPATS2L, ST13, STAM2, STIP1, STX11, THAP10, THBS1, TRD, TRPS1, ZBTB38, ZER1, ZSCAN26

Decreased expression (97):
ADRB2 AEN ATF3 BATF3 BHLHE41 CCDC86 CDR2L CEL CHAC1 CHST12 CIAO3 CLEC2D CPTP DDN DSPP DUSP2 DUSP8 DVL1 EEF2KMT ENDOG ENTPD5 EXOSC5 F3 FAM86B1 FGF23
FICD FJX1 FLT4 FOSL1 GSTZ1 HAMP HDAC9 HOMER1 INHBE KIF21B KLF13 KPTN KYAT1 LDAF1 LRRC20 LY6D MBL1P MINAR1 MNT MRPS18C MTSS2 MXD3 MYC MYL5 NAG18
NOL6 NR1D2 NSMF NT5E NTSR1 NXT1 P2RY6 PAQR6 PGP PIGH PKD1L1-AS1 PKD2L2 POLH POLR1G POTEKP PPRC1 PRDM13 PUS1 PYCR1 RCL1 RFXAP RGS16 RHBDF2 RPS6KA4 RRP9
RUSC2 SIGIRR SLC1A5 SLCO4A1 SMAD7 SMR3A SOX12 STAG3L1 STC2 TERT TFAP4 TIMM8A TMEM120B TNF TRAIP TRIB3 TRMT9B TWNK USP36 ZNF250 ZNF580 ZNF696
